Gene set: CPC013 MCF7 6H-s1367-10.0
Species: Homo sapiens
Database: Enrichr library LINCS L1000 Chem Pert
Set type: genes differentially expressed after treatment with a drug or compound
Resource: https://clue.io/

Up-regulated or higher (56):
ACSBG1 ACVR1 AKR7A2 ANAPC5 APOE ARHGAP33 ARHGAP35 ARL2BP ARL4A ASF1A ATP2B2 ATP2B3 ATP6V0A2 BRCA1 CCL17 CYP1A2 DDIT4 DDX28 ELAVL2 EN1 ENC1 ENTPD4 EPS8 FAH FAM163A
FBXO24 GAPDH GMFB GNL3L INPP5D ITIH4 JMJD7 JPT2 KLRC3 KNG1 KRT5 LAPTM4A LIMCH1 MPP3 NABP1 NFIB NKAPD1 NPM1 NR1H2 OGT PRR14 SH3BP5 STXBP1 SUGCT THAP12
TNFAIP8 UBQLN2 WASHC4 ZWINT ZXDB ZXDC

Down-regulated or lower (67):
- ABHD4 (abhydrolase domain containing 4, N-acyl phospholipase B)
- ACTL7A (actin like 7A)
- ACTR5 (actin related protein 5)
- ADH7 (alcohol dehydrogenase 7 (class IV), mu or sigma polypeptide)
- ALDH18A1 (aldehyde dehydrogenase 18 family member A1)
- AP3S2 (adaptor related protein complex 3 subunit sigma 2)
- ARHGAP33 (Rho GTPase activating protein 33)
- ATP6V0E1 (ATPase H+ transporting V0 subunit e1)
- BABAM2 (BRISC and BRCA1 A complex member 2)
- BCL7A (BAF chromatin remodeling complex subunit BCL7A)
- BUB1 (BUB1 mitotic checkpoint serine/threonine kinase)
- CCDC33 (coiled-coil domain containing 33)
- CCHCR1 (coiled-coil alpha-helical rod protein 1)
- CCZ1 (CCZ1 vacuolar protein trafficking and biogenesis associated)
- CD33 (CD33 molecule)
- CD7 (CD7 molecule)
- CENPC (centromere protein C)
- CENPM (centromere protein M)
- CHD3 (chromodomain helicase DNA binding protein 3)
- CLEC7A (C-type lectin domain containing 7A)
- COMT (catechol-O-methyltransferase)
- CREM (cAMP responsive element modulator)
- DICER1 (dicer 1, ribonuclease III)
- DUSP3 (dual specificity phosphatase 3)
- EDA (ectodysplasin A)
- EGFR (epidermal growth factor receptor)
- EHD1 (EH domain containing 1)
- EIF5A (eukaryotic translation initiation factor 5A)
- EML3 (EMAP like 3)
- FN1 (fibronectin 1)
- GINS3 (GINS complex subunit 3)
- GLO1 (glyoxalase I)
- GNPDA1 (glucosamine-6-phosphate deaminase 1)
- GPATCH8 (G-patch domain containing 8)
- GPD2 (glycerol-3-phosphate dehydrogenase 2)
- GPR161 (G protein-coupled receptor 161)
- HBB (hemoglobin subunit beta)
- HESX1 (HESX homeobox 1)
- HSPH1 (heat shock protein family H (Hsp110) member 1)
- IGHM (immunoglobulin heavy constant mu)
- ITGB3 (integrin subunit beta 3)
- LHX1 (LIM homeobox 1)
- LRP10 (LDL receptor related protein 10)
- MELK (maternal embryonic leucine zipper kinase)
- MNAT1 (MNAT1 component of CDK activating kinase)
- NET1 (neuroepithelial cell transforming 1)
- NIPSNAP1 (nipsnap homolog 1)
- NUSAP1 (nucleolar and spindle associated protein 1)
- PUM2 (pumilio RNA binding family member 2)
- RGS10 (regulator of G protein signaling 10)
- RPS2 (ribosomal protein S2)
- SKIC2 (SKI2 subunit of superkiller complex)
- SMNDC1 (survival motor neuron domain containing 1)
- TFDP1 (transcription factor Dp-1)
- TMEM267 (transmembrane protein 267)
- ZNF586 (zinc finger protein 586)
- ZNF768 (zinc finger protein 768)
- ZNF783 (zinc finger protein 783)
- ZNF787 (zinc finger protein 787)
- ZNF79 (zinc finger protein 79)
- ZNHIT2 (zinc finger HIT-type containing 2)
- ZNHIT3 (zinc finger HIT-type containing 3)
- ZNHIT6 (zinc finger HIT-type containing 6)
- ZSCAN12 (zinc finger and SCAN domain containing 12)
- ZSCAN16 (zinc finger and SCAN domain containing 16)
- ZYX (zyxin)
- ZZEF1 (zinc finger ZZ-type and EF-hand domain containing 1)
